Unfolded Matrix Pre-Rna Processing GSE75247 2
Homo sapiens, Enrichr library RNAseq Automatic GEO Signatures Human

Study: GSE75247
Set type: genes differentially expressed between conditions of a GEO RNA-seq study

Up-regulated or higher (250):
AARS1, ABHD17A, AC006486.9, AC138969.4, ADCY7, ADM2, AGRN, AHSA1, AHSA2P, ALDH1L2, ALPK2, ANKRD11, AP5Z1, ARHGAP45, ARHGEF2, ASNS, ATF3, ATF4, AVPI1, BAG3, BLTP3A, BMP4, CARS1, CASP9, CBX4,
CC2D1A, CCDC117, CCND3, CEBPB, CEBPG, CENATAC, CHAC1, CHORDC1, CLK1, CLTCL1, CNDP2, COL1A1, COL4A2, CSPG4, CTH, CXCL2, CYTH1, CYTH3, DBN1, DDIT3, DDIT4, DDR2, DEDD2, DNAJA4, DNAJB1,
DNAJB2, DNAJB6, DNAJC7, DVL1, DYNC2I2, ECI1, EEIG1, EIF4EBP1, EML2, EPHA2, ERRFI1, FAM227A, FKBP8, FLNA, FLNC, FUT1, FYN, GADD45A, GARS1, GDF15, GIPC1, GOLGA2P7, GPAA1, GPC1, GPT2,
GPX1, GTPBP2, H1-0, H1-4, H2AC11, H2AC13, H2AC14, H2AC16, H2AC6, H2BC17, H2BC18, H2BC21, H2BC26, H2BC4, H2BC5, H2BC7, H3C13, H3C14, H3C15, H4C5, HAX1, HDAC7, HERPUD1, HPD, HSD17B7,
HSP90AA1, HSP90AB1, HSPA1A, HSPA1B, HSPA4L, HSPA6, HSPA7, HSPA8, HSPB1, HSPE1, HSPG2, HSPH1, IL20RB, IL7R, INHBE, INPP5B, INTS1, IRAK1, IRF2BP1, ITPRIP, JDP2, KCNG1, KCNT2, KCTD11, KDM4A,
KLHL12, KLHL25, KSR1, LAMA5, LARP6, LGALS3BP, LONP1, LRATD2, LRRC61, LURAP1L, MAFK, MAMDC4, MARS1, MBD3, MBOAT7, MED16, MIF, MKNK2, MLLT1, MRPL18, MRPS34, MSLN, MTHFD2, NAPRT, NCAPH2,
NDUFB7, NDUFS8, NFIL3, NIBAN1, NOTCH1, NPDC1, NPIPA1, NR1H2, NR2C2AP, NUCB1, PAQR4, PCK2, PEA15, PER2, PHF2, PHF8, PHGDH, PHYKPL, PITX1, PKD1, PKD1P1, PKD1P6, PLEC, PLEKHJ1, PLEKHM2,
PLOD1, PLOD3, POLD1, PPME1, PPP1R15A, PRICKLE4, PRKCSH, PRKD2, PSAT1, PSPH, PTBP1, PYCR1, RANGAP1, RGS2, RP11-1212A22.1, RP11-1212A22.4, RP11-368J21.3, RP11-50D9.4, RP9, RPL13A, RPL18, RPS9, RPUSD1, RTEL1, S100P,
SERPINH1, SESN2, SH3BP2, SH3TC1, SHB, SHMT2, SIAH2, SIVA1, SLC1A4, SLC1A5, SLC3A2, SLC6A9, SLC7A1, SLFN5, SMG5, SPTBN2, STC2, STIP1, STK40, TAB1, TARS1, TELO2, TIMM13, TIMM44, TMEM132A,
TMEM161A, TMEM250, TMEM268, TMEM97, TNRC18, TOM1L1, TPD52L2, TRAF2, TRIB3, TRIM16, TRMT1, TRMT61A, TSC22D3, TSPO, TUBE1, TXLNA, UBB, ULBP1, ULK1, VLDLR, WARS1, XBP1, ZFP69B, ZNF419, ZNF598

Down-regulated or lower (250):
MYCBP, DBF4, AGPAT5, ISL1, SACS, MT-CO1, SLC35D1, TENT5A, RAB4A, GET1, TMEM167A, RBM12, DIPK2A, NACC2, ADGB, SPCS3, RCN2, C6orf62, NDC1, BMF, LPAL2, GPD1L, LRR1, ZNF107, CREBL2,
RCAN3, MEIS2, TNFRSF10D, ZIC5, NEGR1, SMIM11, ANKRD10, UBE2Q2, GNB4, NLGN4X, SLCO1C1, FAM81A, CD58, USP46, ANKRD46, TTLL7, PLA2G4A, FAM174A, PCF11, RDH10, SNN, IDI1, TCTN3, ZNF267, PURB,
ATL2, RBM12B, ATR, PDE3B, FAT4, SPAST, CHSY3, HMGB3, CD47, CIP2A, ATP8A1, PYGO1, RNF38, CXXC5, TMED7, UBE2N, FANCM, RP11-686D22.3, ARRDC3, TAS2R64P, CXADR, GCSH, SANBR, DNAJC6, S1PR3,
MIMS1, MMGT1, FASTKD1, PDXP, OTULINL, SBNO1, ARB2A, MREG, KLF10, RHOB, NAT1, DCBLD2, PEX2, ARL3, ABRACL, GOLIM4, LGR4, PLPP1, ABCC4, NREP, SLC35F5, APAF1, SLC17A5, SLC9A2, RP11-325O24.5,
LEMD3, EID1, SLC39A10, SH3BGRL2, LPAR6, DBF4P1, SLC1A1, RNF11, REEP1, CSTF3, PZP, DEPDC7, NETO2, SKP2, NEK10, SLITRK5, ZNF367, ABCE1, NEIL3, DEGS1, HOXA13, RAB14, DAZAP2, CCN3, SLC37A3,
ABCB10, NOL11, BICD2, ZMYM1, OLFM1, CYRIB, RP5-862P8.2, FAABTP, SLC71A1, URI1, TNFRSF11B, KIF3A, CENPI, TMEM50B, CDKN1B, ATP6V1C1, HSPA8P4, ONECUT2, SLC7A6, RP11-272L13.2, BRMS1L, BCOR, DPY19L2, TECRL, DPY19L3,
KIAA1143, PLXNC1, EDN2, CENPQ, SSR1, GALNT7, OSTC, RP11-113D6.10, RAB27B, GXYLT1, ID2, CIBAR1, POLR3G, ASPM, SLC9A6, ARL5A, KIF18A, MIX23, LRRC40, MAPK1IP1L, ZNF254, PLA2R1, BMS1P16, SMAD7, CCDC126,
DNA2, TIPARP, TMEM219, STXBP4, BRI3BP, EDEM3, MRS2, TTK, ERLEC1, RAP2B, ABCD3, ANKRD36, BICD1, KCTD3, KBTBD8, MISFA, PDE4B, KIF11, CCDC144CP, CUL3, C1GALT1C1, SLC2A1, KATNAL1, GNPDA1, PRORP,
EIF4EBP2, KDELR2, HHEX, AMD1, WNT5A, CCNE2, EOGT, TSC22D2, STRIP2, VAMP7, NEB, CENPN, PBK, PKD2, GAB1, KLHL13, PRDX3, HOXA10, ADGRA3, B4GALNT2, RAP2A, TMT1A, RP2, RBBP6, ACADM,
PIK3R3, PPIC, CFL2, VMP1, PCNA, SAMD9, SACK1A, ATP8B1, TDG, PPIP5K2, SLITRK4, FAM111B, SESN3, SPRING1, CYP2U1, ATP11C, DIPK1A, RTKN2, ZMAT3, CARNMT1, ARL6IP1, SHOX2, MYLIP, PBX3, DPY19L1
